# Citalopram (hydrobromide)_NCI-H460

Organism: Homo sapiens
Source: Harmonizome dataset Tahoe Therapeutics Tahoe 100M Perturbation Atlas
Set type: drug perturbation
Association: gene-drug perturbation associations by differential expression of gene following drug perturbation
Measurement: gene expression by RNA-seq

Citalopram (hydrobromide) perturbation in NCI-H460 cell line (Tahoe Therapeutics)

Increased expression (100):
- PDE4D (phosphodiesterase 4D)
- CDH11 (cadherin 11)
- PSD3 (pleckstrin and Sec7 domain containing 3)
- PDE10A (phosphodiesterase 10A)
- EFNA5 (ephrin A5)
- COL5A2 (collagen type V alpha 2 chain)
- ADAMTS6 (ADAM metallopeptidase with thrombospondin type 1 motif 6)
- CD55 (CD55 molecule (Cromer blood group))
- PLCB1 (phospholipase C beta 1)
- CDH13 (cadherin 13)
- DST (dystonin)
- PDLIM5 (PDZ and LIM domain 5)
- FN1 (fibronectin 1)
- DOCK4 (dedicator of cytokinesis 4)
- PDE3A (phosphodiesterase 3A)
- PITPNC1 (phosphatidylinositol transfer protein cytoplasmic 1)
- DCBLD2 (discoidin, CUB and LCCL domain containing 2)
- IGFBP3 (insulin like growth factor binding protein 3)
- P3H2 (prolyl 3-hydroxylase 2)
- COL4A5 (collagen type IV alpha 5 chain)
- GDA (guanine deaminase)
- COL8A1 (collagen type VIII alpha 1 chain)
- SEMA3A (semaphorin 3A)
- PCBP3 (poly(rC) binding protein 3)
- SPOCK1 (SPARC (osteonectin), cwcv and kazal like domains proteoglycan 1)
- ASPH (aspartate beta-hydroxylase)
- AGAP1 (ArfGAP with GTPase domain, ankyrin repeat and PH domain 1)
- RASSF8 (Ras association domain family member 8)
- NALF1 (NALCN channel auxiliary factor 1)
- FNDC3B (fibronectin type III domain containing 3B)
- KYNU (kynureninase)
- EPB41L3 (erythrocyte membrane protein band 4.1 like 3)
- COL4A6 (collagen type IV alpha 6 chain)
- PLEKHA5 (pleckstrin homology domain containing A5)
- DPP10 (dipeptidyl peptidase like 10)
- NRCAM (neuronal cell adhesion molecule)
- NPAS2 (neuronal PAS domain protein 2)
- PRKN (parkin RBR E3 ubiquitin protein ligase)
- MAML3 (mastermind like transcriptional coactivator 3)
- LIMCH1 (LIM and calponin homology domains 1)
- SMOC1 (SPARC related modular calcium binding 1)
- SLC2A13 (solute carrier family 2 member 13)
- SMYD3 (SET and MYND domain containing 3)
- SAMD4A (sterile alpha motif domain containing 4A)
- ADGRD1 (adhesion G protein-coupled receptor D1)
- MYOF (myoferlin)
- DOCK5 (dedicator of cytokinesis 5)
- TRIO (trio Rho guanine nucleotide exchange factor)
- ADARB2 (adenosine deaminase RNA specific B2 (inactive))
- NHS (NHS actin remodeling regulator)
- CD109 (CD109 molecule)
- SPTBN1 (spectrin beta, non-erythrocytic 1)
- AUTS2 (activator of transcription and developmental regulator AUTS2)
- TTC28 (tetratricopeptide repeat domain 28)
- NEK7 (NIMA related kinase 7)
- HERC4 (HECT and RLD domain containing E3 ubiquitin protein ligase 4)
- CTNND2 (catenin delta 2)
- TMX4 (thioredoxin related transmembrane protein 4)
- CTSC (cathepsin C)
- GLIS3 (GLIS family zinc finger 3)
- IMMP2L (inner mitochondrial membrane peptidase subunit 2)
- SRGAP1 (SLIT-ROBO Rho GTPase activating protein 1)
- ZEB2 (zinc finger E-box binding homeobox 2)
- LSAMP (limbic system associated membrane protein)
- RTN1 (reticulon 1)
- ATXN1 (ataxin 1)
- TFPI (tissue factor pathway inhibitor)
- SLC7A11 (solute carrier family 7 member 11)
- TGFBR1 (transforming growth factor beta receptor 1)
- VCL (vinculin)
- GRAMD1B (GRAM domain containing 1B)
- NTN4 (netrin 4)
- ANTXR1 (ANTXR cell adhesion molecule 1)
- RAD51B (RAD51 paralog B)
- EXT1 (exostosin glycosyltransferase 1)
- NCKAP5 (NCK associated protein 5)
- PDE7B (phosphodiesterase 7B)
- PALLD (palladin, cytoskeletal associated protein)
- BCAR3 (BCAR3 adaptor protein, NSP family member)
- LAMC1 (laminin subunit gamma 1)
- CTIF (cap binding complex dependent translation initiation factor)
- CSGALNACT1 (chondroitin sulfate N-acetylgalactosaminyltransferase 1)
- DYNC1H1 (dynein cytoplasmic 1 heavy chain 1)
- TENM3 (teneurin transmembrane protein 3)
- PTEN (phosphatase and tensin homolog)
- CACNA2D3 (calcium voltage-gated channel auxiliary subunit alpha2delta 3)
- PRG2 (proteoglycan 2, pro eosinophil major basic protein)
- TMTC2 (transmembrane O-mannosyltransferase targeting cadherins 2)
- THSD4 (thrombospondin type 1 domain containing 4)
- PTPRM (protein tyrosine phosphatase receptor type M)
- PBX1 (PBX homeobox 1)
- RAB3B (RAB3B, member RAS oncogene family)
- PRKAA2 (protein kinase AMP-activated catalytic subunit alpha 2)
- FMNL2 (formin like 2)
- EXOC4 (exocyst complex component 4)
- CDC42BPA (CDC42 binding protein kinase alpha)
- CHL1 (cell adhesion molecule L1 like)
- RABGAP1L (RAB GTPase activating protein 1 like)
- MAP7 (microtubule associated protein 7)
- KIAA0825 (KIAA0825)

Decreased expression (100):
GAPDH, HSP90B1, HSPA5, TMSB10, PTMA, FTL, NAMPT, VIM, TPT1, RPLP1, RPS6, RPS24, MT2A, NAP1L1, SRGN, EIF1, RPL12, TM4SF1, RPS23, RPS8, RPS19, CANX, RPL35A, RPL31, RPL19,
NUCKS1, EIF4A1, RPL37A, PGK1, RPLP0, HSP90AA1, HSP90AB1, S100A10, HSPD1, CXCL8, DDIT4, RPL23, RPS27A, PM20D1, RPLP2, ATP1B3, ACTG1, LDHA, RPL26, B2M, RPL7A, PABPC1, RPS21, CYP1B1, RGS2,
RPS29, SCD, RPS3, RPS16, ERO1A, RTN4, TXNRD1, ENO1, RPL34, RPL9, TAF1D, UBC, RPS13, TFPI2, BZW1, GARS1, RPL32, ERRFI1, NPM1, KDM3A, RPL36, RPS14, SPAG9, RPL38, PDIA3,
GNAS, RPL36A, RPL11, VDAC1, RPS12, WDR45B, RPS25, SLC25A5, RPL35, RPS4X, WSB1, RBM39, HLA-B, WDFY2, RPL28, HIF1A, ELL2, RPL5, RPL37, PDIA4, RPS27, PKM, HSPA9, RPL13A, MXI1
